# 14d MTS

Organism: Rattus norvegicus
Source: Enrichr library TG GATES 2020
Set type: genes differentially expressed in rat or human cells and tissues after a compound
Resource: https://toxico.nibiohn.go.jp/english/

Genes (196):
Abca1, Abcg5, Abcg8, Abhd2, Acot2, Acsm5, Adamts12, Adprm, Ajuba, Akirin2, Akr1b7, Akr7a3, AKR7A5, Alcam, Aldh1a1, Aldh1b1, Als2cl, Anxa4, Anxa7, Aoc1, Dao, App, Aqp9, Asphd1, Atf4, Atp2b2,
Atp8b4, Azin2, Baz1a, Bean1, C1h19orf47, Ca2, Ca3, Camk1g, Cbln2, Ccn4, Ccnc, Cd63, Cd9, Cdc42ep1, Cdc50b, Cdh10, Cdh11, Cited4, Clec2d2l2, Cngb1, Cog3, Col14a1, Cpa3, Cryab, Cryl1,
Crym, Cux2, Cyp2j4, Cyp3a18, Cyp3a23-3a1, Cyp4a1, Cyp4a8, Cyp51, Dab1, Ddhd1, Defb19, Elf1, Epcam, Erg28, Esr1, Fgf21, Fgfr3, Flcn, Gabarapl1, Galk1, Garnl3, Gas6, Gfra3, Gga2, Ggt1,
Glyatl2, Gnl3, Gpt, Grem2, Grm8, Grpr, Grtp1, Hacl1, Hccs, Hdip1, Hnrnpa1, Hsd11b1, Hsd17b7, Hsd3b7, Hsp90ab1-ps23, Hycc2, Idi1, Ifitm3, Il33, Inmt, Isyna1, Jam3, Jun, Kcnh1, Kifc3,
Klf6, Klrg1, Lama1, Letm2, Lgals2, Lin7a, LOC100912167, LOC134484068, LOC501038, Lrat, Lrfn5, Lrrc8c, Lurap1l, Lyst, Map7, Mapt, Mbnl3, Mcoln1, Mcpt1, Mdfic, Mdm2, Mgam, Mgat4b, Mknk2, Mmd2,
Mme, Msh3, Myh10, Mylip, Nenf, Nox4, Nrbp2, Nuf2, Orm1, Osbpl3, Parpbp, Pawr, Pcbp4, Pfkfb1, Pla2g15, Plaat3, Ppm1k, Prkag2, Prlr, Prss22, Prune2, Psmb8, Ptk7, Rab11fip5, Rab27b,
Rbl1, Rbp7, Reep5, Reep6, Rorb, Rpia, Scn1b, Scrn1, Sdc1, Selenow, Serpina6, Shld2, Sik2, Slc13a3, Slc14a2, Slc25a25, Slc27a5, Slc6a9, Slco2a1, Smim1, Sparc, Sptssa, Sqle, Sqstm1, Srd5a1,
Ston2, Terf2, Tfcp2, Tifa, Tiparp, Tmem106b, Tmem252, Tmem50b, Trib3, Tsc22d1, Tspyl4, Tubb5, Ugt2a1, Ugt2b1, Usp38, Utp3, Vwa3a, Zfp287, Zfp639, Zranb3
